Organism: Mus musculus
Source: Enrichr library RNAseq Automatic GEO Signatures Mouse
Set type: genes differentially expressed between conditions of a GEO RNA-seq study

Up-regulated or higher (250):
1600029O15Rik, 1700028K03Rik, 1700049E17Rik2, 3110070M22Rik, 4921509O09Rik, 4930421P07Rik, 4933427I04Rik, 5730480H06Rik, 9930111J21Rik2, AC125149.3, AC233742.1, Acss3, Adgb, Akr1cl, Alms1, Apol10a, BC021767, Bglap3, Birc5, C3, Camp, Ccdc60, Ccl19, Ccl19-ps4, Cd151,
Cd302, Cemip, Cfd, Chchd2, Chrna3, Cimap1a, Cma1, Cox6a1, Cox7a2, Cox7c, Cpa3, CR974586.5, Ahrr, Cyp2e1, Cyp4x1, Dcph1, Ddx3y, Defb42, Dhdh, Dlgap2, Dmrt1, Dnah7b, Dnajb1, Dnajc22, Dpep1,
Dpp6, Dynlt1c, E030030I06Rik, Echs1, Edaradd, Egf, Eif2s3y, Elmod2, Epha10, Exd1, F830016B08Rik, Fanci, Fau-ps2, Fgfbp1, G0s2, Gapdhrt, Gm11400, Gm12888, Gm12994, Gm13172, Gm13876, Gm14237, Gm14336, Gm14391, Gm14542,
Gm15303, Gm16129, Gm17521, GM17555, Gm18186, Gm18402, Gm18451, Gm18757, Gm19065, Gm20472, GM20678, Gm20736, Gm20811, Gm20854, Gm21064, Gm21088, Gm21292, Gm21874, Gm2619, Gm27178, Gm28079, Gm28145, Gm28253, Gm28330, Gm28533,
Gm28649, Gm28788, Gm28969, Gm2907, Gm29195, Gm29281, Gm29366, Gm29423, Gm29474, Gm29558, Gm29617, Gm29666, Gm30638, Gm33815, Gm37102, Gm38149, Gm43960, Gm4557, Gm5027, Gm5270, Gm5590, Gm5934, Gm8022, Gm8164, Gm8209,
Gm8797, Gm9978, Gng5, Gpr17, Gpr83, Gpx5, Grin2b, Grtp1, Hba-a2, Hcrt, Hp, Hsd11b1, Hsp25-ps1, Hspb1, Hspe1, Ift80, Igkc, Iglc2, Iglc3, Iho1, Il18rap, Inmt, Kcnf1, Krt14, Lgi1,
Lgr6, Lhx5, Gckr, Mgarp, Mgst2, Mid1, Mpp3, Mroh2a, Mroh8, Mrpl27, Mrpl33, Mrps28, Ms4a1, Msh4, Muc4, Myh7, Myo15b, Myo5c, Myrf, Napb, Ndnf, Ndufb4, Ndufb4c, Nipal3, Nlrc3,
Nopchap1, Nox4, Oc90, Ocstamp, Onecut2, Oog4, Oprm1, Or12j5, Id3, Oscp1, Ost4, Paqr7, Pck1, Pdgfra, Pfas, Pigu, Pisd-ps2, Plcd4, Pm20d1, Pnpla3, Ppp1r14a, Pramel53, Pramel60, Prokr2, Retn,
Rhbdl2, Rhbg, Rmi2, Sag, RP23-417L14.6, RP23-63I1.6, RP24-77E13.10, Rpl21-ps13, Rpl27rt, Rps19-ps9, Rps27, Scn8a, Sfi1, Sfmbt2, Six1, Slamf6, Slc1a3, Slc28a3, Slc34a1, Slc46a2, Slc6a7, Slfn9, Sly, Smok2b, Snap25,
Spaca7b, Spdye4b, Stra6l, Styk1, Tango2, Tmcc1, Tmem91, Traf5, Trim65, Trim67, Trpm1, Ubb, Ubb-ps, Ubl5b, Ubl5c, Usp29, Usp9y, Vmn2r-ps20, Wfdc5, Zan, Zfp345, Zfp459, Zfp780b, Zfp957, Zp3

Down-regulated or lower (250):
Hnrnpa0, Nfkb2, Set, Ppp2ca, Chd7, Hdlbp, Ncor1, Rbm25, Rbm39, Mark3, Ppp6r1, Ripk1, Cul3, Ranbp9, Srxn1, Hnrnpab, Crebbp, Btg1, Med13, Cald1, Srrm1, Ubr5, BC005537, Actn4, Sorbs3,
Stx11, Ier5, Wnk1, Kdm6b, Dgcr2, Hnrnph1, Vim, Runx1, Gnai3, Arid5b, Msn, Hnrnpu, Plekhm2, Clstn1, Pmepa1, Hnrnpd, Mafg, Zbtb20, Plekha3, Kmt2a, Trib1, Anp32b, Col5a1, Top1, Dvl1,
Larp1, Qki, Stk40, Medag, Syvn1, Nckap1, Csnk1e, Mgat2, Trim8, Ubtf, Sbno2, Tsc22d2, Rrbp1, Tcim, Zdhhc18, Sltm, Mapkapk2, Ddx5, Ccnl2, Gadd45a, Txnrd1, Tanc2, Ddx21, Hipk1, Mprip,
Myc, Plec, Rcor1, Pura, Trim28, Rbm15b, Dlgap4, Rnf217, Flnc, Dusp5, Scn5a, Tob2, Klf9, Ccnl1, Nfix, Kmt2e, Dyrk1a, Sec63, Rasa1, Rbms1, Wapl, Srsf4, Zcchc24, Ywhaz, Cebpb,
Klf4, Marcks, Ankrd11, Cep170b, Srrm2, Mgat4b, Gnb1, Atp2a2, Chd4, Ncoa1, Ahcyl1, Eif5, Stat3, Arsb, Arl4d, Lars2, Arih1, Sfpq, Klf6, Ppp2cb, Smarca5, Map7d1, Pabpc1, Sik1, Sf1,
Aebp2, Csnk1g2, Gm12896, Mast2, Agap3, Ahnak, Srsf11, Csnk1d, Klf13, Lmna, Pakap, RP23-402O17.1, Hnrnpf, Rnf19b, Nolc1, Ccn2, Sh2b3, Gatad2a, Phc2, Uap1, Alyref, Nfat5, Smad4, Spsb1, Brd4,
Zfp948, Xkrx, Arl13b, Ctnnb1, Ubn1, Ewsr1, Clcf1, Samd4b, Pi4k2a, Selenon, Rock2, Brd2, Mbd2, Ppp1r12c, Hk1, Rapgef1, Prkx, Prpf38b, Leng8, GM15662, Hmcn2, Nfkb1, Fam120a, Ncor2, Safb2,
Irs2, Pabpn1, Safb, Spats2l, Cmip, Khsrp, Tpm3, Furin, Asxl1, Eif2s3x, Fermt2, Kdm1a, Ski, Phf2, Cdk11b, Smarca4, Fam168b, Rock1, Senp6, AC152063.15, Clmn, Ankrd28, Fbrsl1, Foxo1, Pprc1,
Rhoq, Git1, Zc3h11a, Kmt2d, Ugcg, Bcl3, Gna12, Zswim4, Eif3a, Nipbl, Srsf2, Ybx3, Fam193b, Grk2, Cdk13, Limd1, Ythdc1, Srsf1, Akt1, Srrt, Slk, Gm12895, Ankrd13a, Zbtb35, Jdp2,
Spred1, Sidt2, Gnl3, Ckap4, Rela, Ndrg1, Purb, Mex3c, Nktr, Baz1a, Ddx3x, Smc1a, Errfi1, Tgif1, Zranb1, Fbrs, Rybp, Smap1, Nucleolin, Hbegf, Eif1a, Emp1, Mcl1, Nfatc1, Gls

Set: Transcriptional Quiescent Muscle Vivo GSE97399 8
Study: GSE97399
